Organism: Homo sapiens
Source: CM4AI KOLF21J CRISPRi Gene Perturbation Atlas, Harmonizome

Up-regulated genes (243):
SPI1 DAO TBATA PCSK9 WDR44 VCX3B CHST5 GINS1 TBC1D10A GCOM1 PAG1 CHRM4 ESRP1 JCHAIN NOTCH4 AVP RAB5A RTL9 TRIM17 CELF3 CLDN3 DCAF4L1 ZNF575 GPR158 NHERF4
CFAP126 CD79A GPR150 SLITRK2 MAGEA3 LBHD2 MYO1A RGS21 CXCL2 C20orf204 XKR3 CEACAM21 C8orf74 PLG PRSS55 GOT1L1 EPGN RGPD3 NUP37 OR51M1 SH2D1A NR1H4 SERPINB8 OR8A1 RHEX
MYEF2 SMPD1 PCDHA1 SDR9C7 NLRP5 LRRN4 CCDC166 CLRN1 RAMACL FABP12 RERGL FAM209A YIPF5 PLA2G4E TGFB3 S100A1 ERVH48-1 PPP1R7 KLHL6 FCGR2A SLC41A1 PRB4 ACOT7 APIP TEX10
GNL1 NRIP2 CXCL16 COL4A1 APOBEC4 BIRC7 NUP85 IZUMO3 OAZ3 MMS22L DIRAS3 NRROS UQCRH ITGAD MLN SF3B5 SCAI C19orf67 SUN3 LIX1 WNT3A SCN3A ITGAX SIX5 RPL22
ABCA4 SPMIP7 C13orf46 DMRTC1B UBE2N SLC5A8 FGF10 HTR1E GFI1B ERICH3 ADCY2 PRKCI LRTM2 DIAPH2 TAS2R39 BRDT TMSB15C ANTXRL SCYL1 MUC7 SLC28A2 NUAK1 CFAP45 SCEL FGF4
UNC13C HS3ST3B1 ZNF99 TESPA1 TPSB2 BAG3 CD53 RAB32 NUBP1 TDO2 AVPR2 HINT3 LRRC32 ROMO1 RHPN1 IGSF5 GPR52 HSPB9 AQP7 MRPL47 COMMD2 ASGR2 ZNF559 TMEM132E CDKN2B
ADGRG7 APOD MAGEB3 C9orf152 FAM91A1 KRT80 ARGFX TMPRSS11E LOC124902436 SPMIP3 BHLHA15 PNMA5 DAW1 LY96 IGFL2 WFS1 SMIM31 UMOD TAS2R1 RPS14 AP2M1 GNG14 ST6GALNAC2 LDB3 TMEM267
CD80 ATPAF2 SMG5 CXCR4 S100P CATIP SLC17A8 ACE2 CDSN MYOD1 GARIN1A CFI GRXCR2 PRPSAP1 NCKAP1L GOLGA6B GCSAM ALOX15 ANGPTL8 PLAAT4 SUSD1 MRC1 CROT MOG MSANTD5
ULBP1 SCN7A C22orf42 SORCS2 MPP4 ITPKA FGF7 UMODL1 TEKT5 CNTN6 B2M CALHM2 REN FXYD2 ELOB DDX53 HK3 SYNPO2L ATP5MK GATA3 ALDH3A1 CLDN14 MIOX PSG8 AHNAK
KLF4 TMEM255B MAP2K2 PNLIPRP1 DDX24 NACA CHST10 CCR4 CBX8 GJA9 TAS2R46 ROPN1B LZTS2 SERPINH1 MFSD12 RHOXF2B PRIMA1 RASSF7

Silenced gene: HEBP1
